Gene list: BRD-K83972459_-666_A375_6.0_h_10.0_um
Species: Homo sapiens
Database: Harmonizome dataset LINCS L1000 CMAP Signatures of Differentially Expressed Genes for Small Molecules
Set type: small molecule perturbation
Association: gene-small molecule associations by differential expression of gene following small molecule perturbation
Measurement: gene expression by L1000 assay

Increased expression (63):
- MMP1 (matrix metallopeptidase 1)
- COL11A1 (collagen type XI alpha 1 chain)
- HERPUD1 (homocysteine inducible ER protein with ubiquitin like domain 1)
- RARRES1 (retinoic acid receptor responder 1)
- CEMIP (cell migration inducing hyaluronidase 1)
- RGS10 (regulator of G protein signaling 10)
- MAN2B1 (mannosidase alpha class 2B member 1)
- HMGCS1 (3-hydroxy-3-methylglutaryl-CoA synthase 1)
- GAS1 (growth arrest specific 1)
- AZGP1 (alpha-2-glycoprotein 1, zinc-binding)
- DDX3Y (DEAD-box helicase 3 Y-linked)
- INSIG1 (insulin induced gene 1)
- BTG2 (BTG anti-proliferation factor 2)
- PTGS1 (prostaglandin-endoperoxide synthase 1)
- NPC1 (NPC intracellular cholesterol transporter 1)
- ETV1 (ETS variant transcription factor 1)
- NR4A3 (nuclear receptor subfamily 4 group A member 3)
- MARCKSL1 (MARCKS like 1)
- EGR2 (early growth response 2)
- ENPP1 (ectonucleotide pyrophosphatase/phosphodiesterase 1)
- RPS4Y1 (ribosomal protein S4 Y-linked 1)
- KDM5D (lysine demethylase 5D)
- RBP1 (retinol binding protein 1)
- DAPK1 (death associated protein kinase 1)
- WIPI1 (WD repeat domain, phosphoinositide interacting 1)
- SERPINA3 (serpin family A member 3)
- A2M (alpha-2-macroglobulin)
- LRRC15 (leucine rich repeat containing 15)
- CDKN1A (cyclin dependent kinase inhibitor 1A)
- UBR4 (ubiquitin protein ligase E3 component n-recognin 4)
- LGMN (legumain)
- ANO1 (anoctamin 1)
- IER5 (immediate early response 5)
- UCP2 (uncoupling protein 2)
- CADM1 (cell adhesion molecule 1)
- KDM3A (lysine demethylase 3A)
- TNNT1 (troponin T1, slow skeletal type)
- GADD45B (growth arrest and DNA damage inducible beta)
- CD55 (CD55 molecule (Cromer blood group))
- MGP (matrix Gla protein)
- SCGB2A2 (secretoglobin family 2A member 2)
- CAMK2N1 (calcium/calmodulin dependent protein kinase II inhibitor 1)
- 1060P11.3
- HDAC6 (histone deacetylase 6)
- KIAA0513 (KIAA0513)
- SELL (selectin L)
- DHCR7 (7-dehydrocholesterol reductase)
- THBS4 (thrombospondin 4)
- CHI3L1 (chitinase 3 like 1)
- PLA2G2A (phospholipase A2 group IIA)
- CRISPLD2 (cysteine rich secretory protein LCCL domain containing 2)
- EGR3 (early growth response 3)
- MDFIC (MyoD family inhibitor domain containing)
- EIF1AY (eukaryotic translation initiation factor 1A Y-linked)
- SAT1 (spermidine/spermine N1-acetyltransferase 1)
- OSR2 (odd-skipped related transciption factor 2)
- NID2 (nidogen 2)
- PTPRO (protein tyrosine phosphatase receptor type O)
- TRPS1 (transcriptional repressor GATA binding 1)
- PEG3 (paternally expressed 3)
- HMGB2 (high mobility group box 2)
- BTG1 (BTG anti-proliferation factor 1)
- DHDDS (dehydrodolichyl diphosphate synthase subunit)

Decreased expression (28):
ADD3, AKR1C3, ANP32A, EXT1, FERMT1, FLT3, GSAP, HACD3, HOXA10, HSPA8, IGFBP3, IGFBP6, JADE2, KRT18, LAPTM4B, MECOM, MOK, NR2F6, POLE2, PRSS23, RAB13, REXO2, RGS5, TFPI2, TNFSF10,
VCAN, XAF1, XIST
